# CITED2

Organism: Homo sapiens
Source: Harmonizome dataset CM4AI KOLF21J CRISPRi Gene Perturbation Atlas
Set type: gene perturbation
Association: gene-gene perturbation associations by differential expression of gene A following perturbation of gene B
Measurement: gene expression by RNA-seq

Cbp/p300-interacting transactivator, with Glu/Asp-rich carboxy-terminal domain, 2. The protein encoded by this gene inhibits transactivation of HIF1A-induced genes by competing with binding of hypoxia-inducible factor 1-alpha to p300-CH1. Mutations in this gene are a cause of cardiac septal defects. Alternatively spliced transcript variants encoding multiple isoforms have been observed for this gene. [provided by RefSeq, May 2012] (NCBI Entrez Gene Database, 10370)

Increased expression (190):
ADAM20, DEFB106B, THRSP, CYP4F12, TCP11, SHH, S100A5, MISP, MUC21, RFPL3, PECAM1, PRODH2, CAPNS2, TCHH, EPB42, MUC5B, CSTL1, SIGLEC5, RSPO3, CRYGB, MMP20, CT83, ASCL2, NLRP5, CEACAM21,
TMEM213, ANGPTL5, TRAF3IP3, SSX3, IRX6, FGF7, TAS2R10, SP5, SPACA5, ABCA4, HIC1, MAGIX, NR4A3, EMCN, PRICKLE4, CTRC, SPEM1, WDR64, ASB5, IMPG1, CD70, GATA2, GDF9, SAA1, ALX3,
GPR35, CFAP157, PLPP4, MAB21L4, G6PC1, DEPP1, FYB1, OR10H1, ROPN1L, UTS2, NR0B1, COL20A1, CSRP3, SLC6A7, SLC6A1, UCN, ZSCAN5B, SCGN, RXFP2, PLVAP, SLC22A14, EXOC3L4, RASAL3, CXCL16, OLAH,
WNT11, GGT6, RGS9BP, ZCWPW2, TEX13C, XCR1, SLC36A3, ZC3H11D, KLK15, SLC22A24, HRCT1, CGB2, NDNF, CLEC4D, CPA2, HOXD1, KAZALD1, GLOD5, ANKRD61, CPSF4L, BTNL2, C8B, ITGB2, SULT1E1, CFI,
EIF4E1B, LRRN4, ETV3L, PLA2G2C, C1orf105, DEFB135, DCN, QRFP, MOS, CTSS, OTOP3, DMRT2, PLA2G12B, CERKL, CERS3, PRRX1, LPAR5, ACSM1, PLSCR5, AGR2, FBXO39, TOPAZ1, HCAR1, CYBB, OR9Q1,
IL13RA2, OLR1, TMPRSS12, ALLC, CD80, SULT1C3, KCNA6, HHIPL2, FUT3, NOG, CLIC5, SLITRK6, PPIAL4C, CARNS1, ZNF843, CFAP36, CHRNA3, SVOP, POP1, MOSMO, MUC4, ACAD8, TIGD5, STAC3, SDK1,
TIMM22, NDUFB1, ATP7B, PALM2AKAP2, PATL2, IST1, MPC1, TAPBPL, TBC1D4, PARS2, STS, MT1E, CLSTN1, PSME3, SCG2, CDH10, SYT5, GOLGA1, AEBP1, FBXL19, MNMIP1, RCOR1, GARIN1A, TUBB1, LY6G6C,
IP6K3, RAB5IF, GGT7, FCSK, GPR75-ASB3, GARIN1B, TDRD3, KCTD18, KCND2, TTC39A, ADAMTS3, PIGF, HAGHL, ZNF526, PHLDA1

Decreased expression (95):
- SPATS1 (spermatogenesis associated serine rich 1)
- AZGP1 (alpha-2-glycoprotein 1, zinc-binding)
- APLN (apelin)
- ADAMTSL2 (ADAMTS like 2)
- TENT5D (terminal nucleotidyltransferase 5D)
- AVP (arginine vasopressin)
- ALDH1A2 (aldehyde dehydrogenase 1 family member A2)
- GUCY2F (guanylate cyclase 2F, retinal)
- HTR4 (5-hydroxytryptamine receptor 4)
- LAMP5 (lysosome associated membrane protein 5)
- CAV3 (caveolin 3)
- SERPINE1 (serpin family E member 1)
- PDIA5 (protein disulfide isomerase family A member 5)
- HOMER2 (homer scaffold protein 2)
- DUSP8 (dual specificity phosphatase 8)
- IFIT1B (interferon induced protein with tetratricopeptide repeats 1B)
- MYC (MYC proto-oncogene, bHLH transcription factor)
- C10orf67 (chromosome 10 open reading frame 67)
- ICOSLG (inducible T cell costimulator ligand)
- VIT (vitrin)
- SYCP2 (synaptonemal complex protein 2)
- P2RY6 (pyrimidinergic receptor P2Y6)
- KLHL34 (kelch like family member 34)
- IL11RA (interleukin 11 receptor subunit alpha)
- CLRN1 (clarin 1)
- VWA7 (von Willebrand factor A domain containing 7)
- HIGD2B (HIG1 hypoxia inducible domain family member 2B)
- TEX29 (testis expressed 29)
- CCDC177 (coiled-coil domain containing 177)
- KLK14 (kallikrein related peptidase 14)
- PCDHGA7 (protocadherin gamma subfamily A, 7)
- ART3 (ADP-ribosyltransferase 3 (inactive))
- ZNF146 (zinc finger protein 146)
- C3orf49 (chromosome 3 open reading frame 49)
- HIVEP2 (HIVEP zinc finger 2)
- NKTR (natural killer cell triggering receptor)
- RNF10 (ring finger protein 10)
- PHIP (PHIP subunit of CUL4-Ring ligase complex)
- WIPF1 (WAS/WASL interacting protein family member 1)
- MATR3 (matrin 3)
- PI15 (peptidase inhibitor 15)
- CSMD2 (CUB and Sushi multiple domains 2)
- RARS2 (arginyl-tRNA synthetase 2, mitochondrial)
- SDHAF4 (succinate dehydrogenase complex assembly factor 4)
- SCP2 (sterol carrier protein 2)
- PKD1L1 (polycystin 1 like 1, transient receptor potential channel interacting)
- NREP (neuronal regeneration related protein)
- INHA (inhibin subunit alpha)
- EPHX4 (epoxide hydrolase 4)
- MUSTN1 (musculoskeletal, embryonic nuclear protein 1)
- TRMT6 (tRNA methyltransferase 6 non-catalytic subunit)
- AAGAB (alpha and gamma adaptin binding protein)
- GPR162 (G protein-coupled receptor 162)
- GABARAPL2 (GABA type A receptor associated protein like 2)
- NGLY1 (N-glycanase 1)
- EPG5 (ectopic P-granules 5 autophagy tethering factor)
- ZNF740 (zinc finger protein 740)
- H6PD (hexose-6-phosphate dehydrogenase/glucose 1-dehydrogenase)
- FUT9 (fucosyltransferase 9)
- GRWD1 (glutamate rich WD repeat containing 1)
- WRN (WRN RecQ like helicase)
- CFAP57 (cilia and flagella associated protein 57)
- CTDNEP1 (CTD nuclear envelope phosphatase 1)
- HSPG2 (heparan sulfate proteoglycan 2)
- ZDHHC5 (zDHHC palmitoyltransferase 5)
- PXYLP1 (2-phosphoxylose phosphatase 1)
- DUOX1 (dual oxidase 1)
- EYA4 (EYA transcriptional coactivator and phosphatase 4)
- NRSN1 (neurensin 1)
- ADAM12 (ADAM metallopeptidase domain 12)
- FAM171A1 (family with sequence similarity 171 member A1)
- NLGN2 (neuroligin 2)
- CSF2RA (colony stimulating factor 2 receptor subunit alpha)
- SNTB1 (syntrophin beta 1)
- ANGPT4 (angiopoietin 4)
- ZNF652 (zinc finger protein 652)
- SSB (small RNA binding exonuclease protection factor La)
- FAM178B (family with sequence similarity 178 member B)
- TUBG1 (tubulin gamma 1)
- KLHL42 (kelch like family member 42)
- PITPNM1 (phosphatidylinositol transfer protein membrane associated 1)
- KANSL2 (KAT8 regulatory NSL complex subunit 2)
- TMEM266 (transmembrane protein 266)
- C6orf52 (chromosome 6 open reading frame 52)
- TTC23L (tetratricopeptide repeat domain 23 like)
- SRSF7 (serine and arginine rich splicing factor 7)
- CDCA8 (cell division cycle associated 8)
- STT3B (STT3 oligosaccharyltransferase complex catalytic subunit B)
- CFL1 (cofilin 1)
- M6PR (mannose-6-phosphate receptor, cation dependent)
- NALCN (sodium leak channel, non-selective)
- SCML2 (Scm polycomb group protein like 2)
- NSUN6 (NOP2/Sun RNA methyltransferase 6)
- ATP5MG (ATP synthase membrane subunit g)
- COBLL1 (cordon-bleu WH2 repeat protein like 1)
